Organism: Homo sapiens
Source: Enrichr library LINCS L1000 Chem Pert
Set type: genes differentially expressed after treatment with a drug or compound
Resource: https://clue.io/

Up-regulated or higher (176):
ABCA5, ABCC3, ABHD4, ALDH3B1, AMDHD2, ANKRD12, APOD, ARHGEF3, ARID4B, ASL, ATF4, ATP2B1, ATP6AP1, AZU1, CA12, CAMLG, CCNB1IP1, CCNG2, CD52, CDK19, CDKN1C, CFD, CHKA, CHMP4A, CITED2,
CLEC11A, CLEC2B, COL2A1, CPD, CREBL2, CRIP1, CRISP3, CTDSP2, CTSA, CTSB, CTSD, CTSL, CXCL13, CYB5R1, CYP1B1, DCTN2, DDIT3, DDX42, DEPP1, DNAJB2, DPP4, DUSP1, DUSP3, EGR1, EIF4B,
EIF5, ENO2, ENPP2, EPAS1, ESYT1, F13A1, FAM50A, FOXO3, FOXO4, GAB2, GADD45A, GCC2, GNPDA1, GNS, GOLGA8A, GOLGA8H, GOLGB1, GPX3, GRN, GSN, GUSB, H1-0, HDAC5, HEXB, HLA-E,
HMOX1, HSD17B11, HSPA1A, HTATIP2, ICAM1, IGF1R, IGFBP2, INSM1, IRS2, KLF6, KLHL24, KYNU, LAMA3, LAMP1, LAMP2, LETMD1, LGALS2, LGALS3, LOC399491, LYZ, MCOLN1, MEF2C, MGAT4B, MSLN, MVP,
N4BP2L1, NDRG1, NEAT1, NEU1, NFE2L1, NPC1, NPC2, NPIPA1, NUPR1, OGA, OPTN, OS9, OSBPL1A, P4HTM, PAN2, PCBP2, PERP, PGGHG, PHYH, PILRB, PKD1P1, PLCG2, PLD3, PLIN2, POLD4,
PPL, PRKCSH, RAB29, RAB4A, RAD9A, RALA, RBKS, RBM3, RELB, RETREG2, RGS1, RIOK3, RPL36, RRAGC, RRAGD, SAT1, SCNN1A, SELENOP, SERINC3, SLC16A6, SLC35E3, SNHG32, SOCS2, SPG7, SQOR,
SQSTM1, SRRM2, STX1A, SULT1A1, SULT1A2, SULT1C2, SYNE2, SYNE3, TAF1D, TBC1D15, TGM2, TMEM140, TMPRSS3, TNIP1, TPP1, TSC22D3, TSPAN4, TXNIP, UAP1L1, UBE2B, UBR4, VAMP8, VAT1, WASHC4, WSB1,
ZNF91

Down-regulated or lower (132):
ATAD2, MCAM, DESI2, KLK8, IGFBP3, MYH10, FGF2, DTL, NTS, ENAH, LBR, GINS2, NRIP1, FEN1, IFI16, LMO2, PBK, NES, ICMT, RFC5, NME4, CCNA2, EHD3, MCM10, MMP10,
ALDH5A1, CDC45, PELI1, RRM2, PTPRZ1, TK1, CFI, ADH5, PLOD2, HBEGF, PAICS, RPS4Y1, TPM4, CHIC2, IGL, CSRP2, CKAP4, C1QBP, KCNJ16, COL5A1, WWTR1, DUT, SKP2, CCL2, PDGFRA,
GJA1, ACKR3, PCLAF, FABP1, KIAA0485, POLE2, SPRR3, NOLC1, TNC, PHGDH, PLAT, EBNA1BP2, KANK1, NR1H2, FSTL1, SYNGR1, RFC3, ECI2, PNMA8A, HILPDA, KRT13, DDX3Y, TMEM47, ME2, DUSP2,
TFDP1, CDK1, ANXA1, COL5A2, PPP1R3C, VCAN, SLC16A1, PCCB, GINS1, MYCBP, ANOS1, GTF2A2, TFAP2A, CDH2, ID3, DDIT4, PDE4B, TSEN34, EFEMP1, COL4A1, AUTS2, SPARC, USP46, KCTD12, ALDH1A3,
TUBG1, RGS4, IGKC, TFRC, PSAT1, ATP10B, LMNB1, NXT1, PGK1, SDF2L1, UGP2, TRIP13, EPB41L2, PSD3, RGS2, HNRNPR, CRELD2, FABP5, ARL4C, MYD88, PCNA, BCHE, ADGRL2, MCM6, ITM2A,
CYCS, CNN3, SIK1, CRIM1, HPRT1, ATP1B1, LGALS3BP

Gene set: LJP007 HCC515 24H-NVP-BGT226-3.33
